LJP008 A549 24H-decitabine-0.37
Homo sapiens, Enrichr library LINCS L1000 Chem Pert

Set type: genes differentially expressed after treatment with a drug or compound
Resource: https://clue.io/

Up-regulated or higher (5):
ATF5 CDKN1A LOC100505650 PIR THBS1

Down-regulated or lower (13):
- BEX1 (brain expressed X-linked 1)
- GFOD1 (Gfo/Idh/MocA-like oxidoreductase domain containing 1)
- HLA-DQA1 (major histocompatibility complex, class II, DQ alpha 1)
- IL7R (interleukin 7 receptor)
- KAZN (kazrin, periplakin interacting protein)
- LRIG1 (leucine rich repeats and immunoglobulin like domains 1)
- RASGRP1 (RAS guanyl releasing protein 1)
- S100A7 (S100 calcium binding protein A7)
- SERPINA3 (serpin family A member 3)
- SOX9 (SRY-box transcription factor 9)
- TLE4 (TLE family member 4, transcriptional corepressor)
- TNFSF10 (TNF superfamily member 10)
- UCHL1 (ubiquitin C-terminal hydrolase L1)
